AKT1 KNOCKOUT MOUSE GSE39699 SAMPLE 1980
Mus musculus, KEA3, kinase perturbations GEO library

Content: genes that change after a single kinase is perturbed (GEO study)

Genes (287):
1500026H17Rik, 1700003O11Rik, 1700008A07Rik, 1700008P02Rik, 1700010D01Rik, 1700020N18Rik, 1700025K24Rik, 1700066M21Rik, 1700084K02Rik, 1700112J16Rik, 1810007D17Rik, 2010107C10Rik, 2610300M13Rik, 4833419E13Rik, 4930539C22Rik, 4930557B21Rik, 4930557K07Rik, 4930567K12Rik, 4930587E11Rik, 4930595L18Rik, 4933404G15Rik, 4933413J09Rik, Ppp1r14bl, 5430410E06Rik, 5430416B10Rik,
5730409L17Rik, 5830428M24Rik, 6330510M09Rik, 8030497O21Rik, Slc16a7, 9430013L17Rik, 9530067L11Rik, 9530076L18, 9530083O12Rik, 9630041G16Rik, 9930038B18Rik, 9930111J21Rik2, A530053G22Rik, A530088E08Rik, Acp3, Afm, AI182371, AI480624, Alb, Alcam, Aldob, Ambp, Amigo3, Angpt4, Ankle1,
Apoa2, Apoa5, Arc, Arg1, Arxes1, Asb9, Astx6, Avp, AY761184, Aym1, B230214O09Rik, B3gnt3, B430319G15Rik, B930068K11Rik, B930095I24Rik, Bcl6b, Bend4, Best3, Bhmt, Iglv1, Bspry, C330026H20Rik, C430019N01Rik, C5ar1, Cadm2,
Ccl20, Ccna1, Cd180, Cd27, Cdc6, Ces1c, Cfap74, Cfi, Chrna5, Ciart, Clca4a, Col6a5, Col9a1, Cplane2, Csnk2a2ip, Cxcl10, Cxcl11, Cyp2a5, Cyp4a14, Cyp4f14, CYPT9, Gpr146, Gm11823, Defb20, Depdc1a,
E130006D01Rik, E230012J19Rik, Espn, Fabp1, Fam25a, Fbp1, Fmo3, Gal3st1, Gal3st2, Galnt14, Garin2, Gh, Gjc3, Gm10143, Gm11767, Platr22, Gm2795, Gm9732, Stk-ps2, Cldn34b3, Gm5123, Gm9615, Gm9725, Gm9744, Gp6,
Gpc5, Grip2, Hcn3, Hdx, Hsd17b1, Igfbp1, Ighg, Ighv1-47, Ighv1-54, Ighv1-77, Igkv3-4, Igkv4-55, Igkv4-59, Igkv4-91, Igkv6-14, Il12rb1, Il17c, Irf9, Jmjd4, Kcnb2, Kcnv2, Khdc3, Klhl11, Klk12, Krt18,
Krt35, Krt6a, Krt8, Krtap2-4, Krtap5-2, Lancl3, Layn, Lcn5, Lctl, Lmtk3, LOC100038947, LOC102637961, LOC382693, LOC672450, Lrat, Lrrc36, Lrrc63, Mat1a, Mbl1, Mbl2, Mgarp, Mia2, Micall1, Mixl1, Mlph,
Mos, Mrgpra1, Mrtfb, Mug1, Mybpc3, Nnat, Nppa, Nr1h4, Obp1b, Or5w13, Or9m1, Or10al4, Or4a75, Or4f4b, Or4f57, Or5o1, Or6z6, Or7a35, Or2y15, Or5an1, Or5b98, Or10a4, Or5ac24, Or13c3, Or14a258,
Or4c58, Or51f2, Or52e18, Or52a5, Or6c201, Or9k7, Or7e173, Or2h1, Or8g53, Or8g54, Or8d6, Otc, Otud1, Ovch2, Pabpc6, Pax4, Pcdh11x, Phex, Pipox, Plcxd1, Pldi, Pon1, Pp2d1, Ppef2, Ppm1n,
Ppp1r3g, Ppy, Prokr1, Prss43, Prss57, Rasal1, Rftn2, Rgn, Rnf207, Rps6ka6, S100a14, Samd15, Scgb1c1, Scn3b, Serpina3a, Serpina3k, Serpind1, Serpini2, Skap1, Slc16a13, Slc32a1, Slc39a5, Slc6a1, Slc6a19os, Slfn3,
Smpdl3b, Sorcs3, Spag11a, Spi1, Stac2, Stamos, Stx1b, Tbx10, Tbx4, Tcp10b, Tecta, Them6, Tjp3, Tlx1, Tlx3, Tmco5b, Tmem156, Tmt1b, Tnni3, Treml4, Trpc6, Trpm2, Ttc21b, Ttk, Ugt2a3,
V165-D-J-C_MU, Vil1, Vmn1r23, Vmn1r81, Vmn2r71, Wdr17, Wdr31, Wnt2b, Xrra1, Zfp597, Zmynd10, Zranb3
